# CPC006 HEC108 6H-chr 2797-80.0

Organism: Homo sapiens
Source: Enrichr library LINCS L1000 Chem Pert
Set type: genes differentially expressed after treatment with a drug or compound
Resource: https://clue.io/

Up-regulated or higher (39):
SMYD3, PTK2B, CDHR1, HMBS, TCEA2, CAB39, RPL31, TMEM230, HSD17B11, STX1A, APOE, ARID5B, CDC14B, MVB12B, HMOX1, ATP2B2, DTNA, CRK, UBQLN2, HEY1, ATP1B1, COL8A2, HLA-DRA, APMAP, ATP2C1,
CMAS, TADA3, ABHD2, KIF2C, KIF22, CENPS, HAVCR1, ENPP1, NUDT21, ASRGL1, FOLR3, CCNE2, DDX17, ALDH18A1

Down-regulated or lower (29):
NUBP2 CPA2 PWP1 COLGALT2 CENPC IFT81 CNPY2 ATP6V0A2 QTGAL KCNJ16 AKAP6 ADM CLCNKB COX7C ARMH3 ATP2B1 ASGR2 CUL4B CFAP68 ZNF586 ASB8 DCAF7 ADA AP2S1 CFLAR
RFX5 SFI1 DHRS2 CLOCK
